# EIF2AK2

Organism: Homo sapiens
Source: Harmonizome dataset LINCS L1000 CMAP CRISPR Knockout Consensus Signatures
Set type: gene perturbation
Association: gene-gene associations by differential expression of gene A following perturbation of gene B
Measurement: gene expression by L1000 assay

eukaryotic translation initiation factor 2-alpha kinase 2. The protein encoded by this gene is a serine/threonine protein kinase that is activated by autophosphorylation after binding to dsRNA. The activated form of the encoded protein can phosphorylate translation initiation factor EIF2S1, which in turn inhibits protein synthesis. This protein is also activated by manganese ions and heparin. Three transcript variants encoding two different isoforms have been found for this gene. [provided by RefSeq, Oct 2011] (NCBI Entrez Gene Database, 5610)

Increased expression (245):
TXNDC9, LCN2, CCL20, MT1X, PEG3, SFRP1, STAT3, IL7R, LGALS13, C3, NPY1R, CXCL1, TMT1A, MT1E, MT1F, METRN, CDC42, PRKAR2B, IGFBP2, FCGBP, CNTN1, LSM5, MDK, CARMIL1, PADI2,
SERPINF1, HSPB1, TNFAIP3, GPRC5A, IFITM1, MT1HL1, AKAP12, CFI, RAD23B, CFB, ACP5, IFI16, GYPC, JCHAIN, PLIN3, XIC, CXCL8, SRC, ID4, EIF5A, RNPS1, STXBP2, SERPINA3, TBC1D9, MT1H,
DHRS3, LPAR6, CD200, SSBP2, PI3, C1S, BAX, GPR183, NDRG2, BAMBI, TPM4, MT1G, TBX3, STOM, LAMP3, BTG2, IL1B, CHRDL1, FAM171A1, ANXA1, TPM2, GLIPR1, CXCL14, SELL, MYBL1,
RNASE6, C1R, ALB, CD53, PTGES, AK4, BEX1, CXCL5, FYB1, MVP, PBX1, COL4A5, TUBB2A, NELL2, SEMA4C, GPM6B, GABRP, THBD, MLF1, S100A9, DNAJA3, SH3BGRL, SELENBP1, SRPX, RETREG3,
CRK, SERPINB9, COQ8A, CXCL2, VWA5A, TRIP6, HERC6, CYP4B1, DCPH1, GAS1, RCAN1, CD48, PDZK1IP1, RARRES1, CEBPD, HSPA2, HCLS1, PLIN2, DAXX, IDH2, ALDH1A2, MAOA, ARPC1B, TSPYL5, TMOD1,
CPB1, FABP4, TNFSF10, ISG20, CD248, LTB, ARID4A, APOH, CD300A, DES, FABP1, PRPS2, DCLK1, CEACAM5, ALDH1A3, S100P, COG7, RNASET2, GPX1, RNF128, HERC5, GNG11, TFPI, LMO3, PPBP,
BIN1, BIRC3, PRKCQ, PRKACB, RGS5, HHEX, CLIC2, ADGRL4, ADA, DCK, IKZF1, SORBS1, DDX11, PITPNC1, AZGP1, CPB2, ZNF22, FXYD3, NTRK2, CRABP1, IL2RG, C4BPA, MDFIC, FAIM, CPM,
MMP9, PDIA3, ST6GAL1, NLRP2, RGS10, MT2A, COMMD8, OLFM4, GBA1LP, THBS1, BCL3, RNF167, SNX10, TSPO, ELOVL2, RBM3, AKIRIN1, MAP3K8, CDH1, IL1A, TFPI2, NMRK1, ACSM3, ADORA2B, LY96,
GPR137B, S100A7, ADAMTS1, RSL24D1, SOX11, LYVE1, IFI27, LGALS3BP, IL6ST, CPQ, MEST, PLGRKT, SPON2, GNG12, PIR, LGMN, RELN, CHST7, BLNK, GIMAP5, SCUBE2, SMAD3, SLAMF7, PRR5, LCP1,
PID1, LGALS9, ASH2L, MIR22HG, RAP2A, LSP1, SLC1A1, YWHAE, TCF7, SCGB2A2, PNMA1, PDCD10, PRR5L, FEZ1, CD74, IKBKE, DIPK1A, DIO1, CSTA, PLEKHF2

Decreased expression (234):
MAP7, PCNA, KLK11, ELANE, MUC5B, PAN2, TNS3, GNAS, MSLN, AMH, KLK10, AREG, DYNLL1, IGLL1, HOXB6, PLAAT3, RPS4Y1, PRTN3, CLDN10, SIK1, AKR1B1, BIK, SC5D, INAVA, RRAGD,
SLC39A4, PPP3CA, RALB, RAB11FIP1, ALDH3B1, CST1, PUF60, ALOX5AP, AZU1, PNMA2, NFATC3, CHAC1, CHI3L1, PNN, TPSAB1, AOC1, KLK6, TLR4, APLP2, TTC3, INHBA, PDGFC, STK39, ACTA2, PERP,
SLC38A1, SPRED2, PILRB, SLIT2, CNPY3, ELF3, MXRA7, EGR1, COMP, UBR4, NVL, ITGB1BP1, DKK1, MUC16, COL11A1, DDX42, RPL10, TESC, PRPF3, FMO2, MID1, ADO, MUC5AC, COL5A1, MS4A3,
CA2, CEMIP, KLK8, H2AZ2, IFRD2, COL9A2, CST4, CHST11, TCN1, CRISP3, DMTF1, L1CAM, OGT, PDZK1, AEBP1, BGN, ANOS1, ZMAT3, GLA, PAFAH1B1, CDA, NXN, PDZD2, KLK7, YTHDF1,
ANXA3, GMDS, HNRNPH3, CALML5, PAXBP1, NECTIN3, FGFR1, ITM2A, SULT1C2, CASP2, ZDHHC11, STIP1, BHLHE41, LRP2, PER2, WWC3, ZNF185, CXCL3, ESM1, SEMA3B, TRIM29, CHKA, GSTP1, CTSV, TYMS,
RANBP2, SKIC2, VPS72, IQGAP1, NEAT1, PIEZO2, PON3, CLC, KCNN4, RGL2, HACD1, PFKP, IVNS1ABP, ZNF804A, CYTL1, ATAD2, EPS8L2, NPR3, SLPI, CCN3, ERBB3, SLC7A11, CST6, PKD1P1, WT1,
MMP2, HOMER1, PDE10A, PCDH9, DDAH1, CXCL11, LGR4, LYST, DSG1, CRYAB, SH3BP4, HBB, GULP1, YBX3, MCM4, TACC3, THBS4, TCTA, DNAJA1, S100A10, CDS2, COCH, HSPA6, CRLF1, CRNN,
CLTB, IRS2, SLBP, PTPN3, S100A4, SCGB1D2, ITSN2, PRPF4, SCNN1A, TMC5, DMXL2, DLG1, MEIS1, RNASE2, PMS1, NXF1, PRKDC, CLEC11A, ACSL1, FOCAD, PFKFB3, CXCL10, RELB, USP34, DSP,
NARS2, PWP2, ADGRF5, DEFB1, CPA3, KLK5, COL8A1, IL10RB, ST18, SRSF7, CBX1, SCRIB, PHACTR2, SIRT3, MEN1, CYBA, ARPP19, KIDINS220, TUBB4B, CAPN2, DAPK1, ANO1, VPREB1, UBE2L6, EYA2,
MRPL9, BTAF1, MARCKSL1, MED14, MAD1L1, PSCA, SON, HBD, TMEM176B

Link: https://ncbi.nlm.nih.gov/gene/5610
